Organism: Homo sapiens
Source: Enrichr library LINCS L1000 Chem Pert
Set type: genes differentially expressed after treatment with a drug or compound
Resource: https://clue.io/

Up-regulated or higher (32):
ACTL7A, ADCK2, ADH5, ALG12, AMDHD2, AMT, AMZ2, APBB2, ASPH, BAG4, BTF3P11, CCL19, CCNF, COMT, CRISP1, EPS8, IPO7, ITGB3, KCND3, LMX1B, LOXL1, METTL4, MLEC, NOC2L, NR2F6,
PROM1, PROS1, PTK2B, RPAP1, ST3GAL6, SYNGR3, USP14

Down-regulated or lower (34):
ABCA5, ABCA6, ARMH3, B4GALT3, C6orf62, CAPN9, CASP10, CCNC, CD47, CD6, CD7, CDC14B, CDK17, CHML, CUL4B, CYP3A43, DDX60, ENPP1, IL1R1, KCNMA1, LDB3, LOC100508797, NET1, NQO2, OPLAH,
PKLR, PODNL1, POP4, RHOV, SMAD3, SOX11, TOR1A, ZNF329, ZNF443

Gene list: CPC016 MCF7 24H-gw 441756-10.0
